Organism: Homo sapiens
Source: CM4AI KOLF21J CRISPRi Gene Perturbation Atlas, Harmonizome

Up-regulated genes (243):
PPDPF, NYAP2, UNC93A, IL5, PADI6, CEP78, BRICD5, EOMES, MUC17, NDUFAF2, VWA3B, RALA, GNAZ, DUOXA1, FXYD3, SPIC, DRD5, C2CD4A, NAA11, EDN2, CRYBB2, CD55, BSND, ARL13A, SPATA31F3,
ASCL1, SRPX2, RPL10A, TSEN34, LIX1, ZNF132, PYROXD1, DYNLT4, MYG1, HMGCS2, MXI1, MAP3K19, OR13A1, NDST4, GOLGA8R, H2BC3, PLCH2, RAD51AP1, CD300E, SARS2, KCNK16, SMPX, C3orf22, OLFM4, SYF2,
DRG1, MDFIC2, TPH1, CMTM5, HRG, STOML3, MYBPHL, OR2A1, VWA7, SELPLG, CBFA2T3, PRR35, FTCDNL1, SLC22A8, IRF2BP2, DLK1, LONRF3, CD177, C10orf53, OVCH1, SLC35D3, ZAP70, ZNF471, PGBDF, AOC1,
ZNF799, HBG2, DYNC2H1, THRB, DNAJC4, ATMIN, BEST3, OR9A2, UBE2QL1, ZNF189, CCNA1, LIN7A, OPN4, SPDYE11, CD27, HEXIM2, ZNF664-RFLNA, JSRP1, PLGLB2, VCP, SPDYE9, CPZ, TEKTIP1, TMEM196, GPR62,
HLA-DPA1, CLRN2, TRPC5OS, NPFF, KLHL8, CCDC190, MCCD1, PRR18, GRIN2C, PSORS1C1, GLYAT, ROM1, PAPOLG, ITGB1BP2, BHLHA9, ANKS4B, OXGR1, ERVW-1, VPS26C, C22orf15, MILR1, CFAP157, COX7A1, SFXN3, CHAT,
RAB40AL, GAPDH, AMPD1, LRRD1, TM4SF1, GRAP, RASL10A, PRAP1, TRARG1, MEPE, CAPN9, SLC30A7, SPAAR, TBX21, BAG6, NDUFV2, DSG3, WNK4, FAM209B, TEX35, CLDN14, OTOP3, IDH3G, OR2AJ1, DACT2,
CFHR1, TP53AIP1, TWIST1, GJA10, HAVCR1, FGF11, CH25H, MANSC1, GATA6, ABCD2, TRIOBP, OR52A5, GJB4, GNLY, TMEM115, DMTN, DDX39A, NIPSNAP3B, ARHGAP40, PCDHGB4, SIGLEC5, PTP4A1, P2RX1, RPA4, RASGEF1B,
GJA3, LHX2, PODN, RARS2, CCDC51, SOWAHA, GDPD3, SCAMP5, TEX46, DHH, H2AC19, SLC2A9, LBHD2, SDCCAG8, OVOL3, TBX18, MYH15, C7, MFSD6, UBL4A, ADORA3, SLC27A2, VHLL, DPYD, GAGE10,
GPR35, ALDH3A1, TEX52, CRX, ELANE, DAO, KLF3, HP, GJA5, FRMD7, SYT11, CDKN2B, FOSB, CST1, SARNP, GNG13, ACADL, ZNF534, METTL13, ZNF445, RPN2, ANKRD60, ACOT4, CSDC2, ELMO2,
ITGAL, PCDHB10, COL4A1, KCNJ9, AKT3, RNH1, SMCO3, CEP350, ABCC12, ZNF35, CGB7, MLC1, VWA3A, KCNC2, FADS6, TTR, CPSF4L, SLFN12L

Silenced gene: ZNF276
